Gene list: SQ-29548
Species: Homo sapiens
Database: Enrichr library LINCS L1000 Chem Pert Consensus Sigs
Set type: genes differentially expressed after treatment with a drug or compound
Resource: https://maayanlab.cloud/sigcom-lincs/#/Download

Up-regulated or higher (244):
MYL9, GTF2I, MMRN1, KLK10, GAS1, SFRP4, ELK3, PLXNB2, ATP6V1D, LSM2, PPP2R5C, CNOT4, MYCN, MICALL1, F2R, PPP3CA, CARD10, UBE2M, IGFBP2, NGRN, MX1, TSPAN13, CLIP2, CRK, NPM3,
XAF1, PDAP1, MX2, ADIPOQ, FKBP10, CASP2, TGFBR2, PDE2A, ADH1B, PODXL, LXN, SOX17, OAS1, LAMA4, PRKDC, RAB5C, NUTF2, GRB14, ALDH1A3, LDB2, CXCL14, NRP1, NPR1, GATA6, VPS26C,
COL10A1, SLC26A2, NFATC3, HMG20B, CXCL1, EMP1, SCEL, PLIN3, RCAN1, CLDN3, CTSZ, TRIP10, HERC5, SFRP1, NUP88, LPL, DHRS3, MAP4K4, COL18A1, DLST, GUCY1A1, AOC1, IL10RB, DCBLD2, GALNT12,
ZFP36L1, MECOM, PRKCQ, PPP2R5E, MAT2A, ATP5F1D, FAM171A1, RNF144A, LAMB1, ERG, SCNN1A, LSR, KIF20A, ST6GALNAC5, LRRC32, AMOTL2, GPATCH8, AREG, THBS1, FLNA, IFI27, ALDH1A2, HNRNPL, IFIT1, NNMT,
COMP, BCL3, NR4A2, ANXA3, BIRC5, IFIT5, DHRS11, DPH2, DEGS1, B4GALT6, SLC20A1, PHACTR4, CXCL12, NR2F2, UBE2S, FASTKD5, PCDH9, ACTB, BIN1, G0S2, MCOLN1, HOXB7, FABP4, CCN1, TCAF1,
EMCN, SLC27A2, PDGFA, SLC7A6, ESR1, CRISP3, HOXB6, NLK, CIAPIN1, MCM9, ITGA6, COL4A2, VWF, KCTD12, FLRT3, EIF4G1, MGAT4B, ANPEP, RELB, EIF2S3, PNMA1, NPY, HNRNPA0, TGM2, RBP4,
MMD, ACOT9, GUCY1B1, PROM1, B3GNT2, PPID, PRELP, TACC1, KLK11, FMO2, OAS3, TAF9B, PIMREG, FOSL1, HDGFL3, EFNB2, PLIN1, UGCG, PRF1, ARHGEF10, WT1, DCAF10, MTHFD1, LAMP3, AKAP7,
RSAD2, MALL, SLIT2, SLC39A8, IFI44, FRMD4B, LMNB1, PRRC2A, STAG1, ACAT1, GNG11, DLC1, SRPX, NIP7, PFKL, OAS2, TACC3, TIE1, CDH17, CD200, LEF1, CDC20, WDR7, AP1S1, CD93,
IGF1, CCN2, CLIC5, CHRDL1, CEACAM5, PTGER4, ZMAT3, TSC22D1, TSPAN4, NAPA, BAZ2B, ZW10, EIF5, MSLN, MVP, UBE2G2, SPON1, PHYH, HPSE, TEK, HOXC6, MMP19, MAB21L2, TFPI2, COLEC12,
HSD11B2, CD14, ACAA2, PCK1, MYO1D, SMAD1, SF3A1, C5AR1, NELFB, BCAM, ATP6V0D1, SAMHD1, MCUR1, S100A12, SLC46A3, F2RL1, SLC44A4, HIP1, PRR7

Down-regulated or lower (248):
FOXF2, SAA4, NMB, TUFT1, LTF, AZU1, DSP, RBM34, MXI1, CXCL9, ALB, MAP3K7CL, FNBP1, IGSF1, NXT2, MAOB, DCLK1, PAN2, ATP1A2, RPN2, SMARCA1, TIMP1, FZD10, GSDME, MYBPC1,
SOX9, CANX, CSTA, TMT1A, FGFR4, SSPN, CXADR, BIN2, MMP7, GOLGA8A, FABP7, STAR, SCPEP1, HSPA5, HYOU1, HOPX, PTN, ITIH2, PBXIP1, SGK1, COL1A2, BEX1, SERPINB5, DLK1, KRT7,
SYNM, TMEM255A, AHSG, ASS1, KRT23, ORM1, MT1F, UST, COL16A1, STC2, LRP4, P3H2, CPE, ABLIM1, CORO1A, NOTCH2NLA, GSTM3, A2M, TOMM20, SCD, EFEMP2, DDIT3, ETNPPL, TP63, DDX47,
ENAH, ITGAV, SERPINA6, IER5, IRAK3, PGF, IKZF1, NTRK2, GABRP, EFHD1, TPD52, CCND2, OXTR, DNAJA3, COL4A5, MAGEA3, IGFBP1, GSDMB, CTSE, TMEM41B, NUPR1, S100P, CCDC86, PLS3, CP,
IPO13, HSPA6, MET, CHI3L2, BCAS1, CD40, PTGDR2, IL13RA2, FCGBP, WNT5A, KRT14, ITM2C, SPARC, RNF167, ABCC1, CAPN6, TRIM2, MT1G, SERPIND1, ELANE, CRELD2, PADI2, BZW2, FTH1, COMT,
ASNS, FXR1, KCNJ16, PEG3, GJA1, RRP12, KRT17, CDHR1, BASP1, COXFA4L2, CCL20, FAM13B, APOC2, GPSM3, DNAJB1, RPS4Y1, PHKA1, RET, KRT5, ZIC1, QSOX1, SLC16A4, HERPUD1, LGR5, AGT,
NAV2, CALML3, HSPA1A, RBP1, CPS1, MT1E, MT3, ZNF395, SMARCA2, PKP1, ME1, SERPINA3, INSIG2, LONP2, CSRP1, SH3BGRL, F3, PLOD2, KCNN3, CD52, TENT5A, AR, DHRS2, TMEM45A, SDCBP,
AQP3, CFB, MSMB, RNF128, HMGCS1, TRIM36, NLGN1, TCEAL9, KRT8, FN1, VLDLR, KRT15, ARMCX1, PTHLH, TRAF3IP2, FBN2, PON2, AHNAK, CLCA2, ST6GALNAC2, TF, HNMT, GOLGA8H, TNC, MATN2,
PAGE4, FGFR1, PLAAT4, TBX3, LGALS3, CTSH, PRTN3, SERPINB2, AKR1B10, SPRED2, KRT16, CDKN1A, VEGFA, MS4A3, DTNA, MPO, AMIGO2, ARNT2, EMP3, SAT1, AMBP, VAMP1, CA2, HSPB8, GLA,
DKK3, ITM2A, APOA1, CFH, LGR4, ADAM9, SLC2A5, HEY1, CYB5A, NFASC, AGA, ABCA1, AFP, NHERF1, SERPINA1, PPP1R3C, AZGP1, DAP, APOC1, APOB, IKBKE, HSPA8, APOA2
